# CPC014 MCF7 6H-s1120-10.0

Organism: Homo sapiens
Source: Enrichr library LINCS L1000 Chem Pert
Set type: genes differentially expressed after treatment with a drug or compound
Resource: https://clue.io/

Up-regulated or higher (172):
AASS, ABI2, ACAA2, ADCYAP1, AGRN, ALG12, ALOX5AP, AMACR, AMDHD2, AOX1, AP1S1, APBB2, API5, APMAP, APOA1, APOE, APPBP2, ARHGAP28, ARID5B, ARMC6, ASAP2, ASS1, ATN1, ATOSB, ATP6V0A2,
ATXN2L, AURKA, AVEN, BAIAP2, BAP1, BAX, BBIP1, BCL7C, BHMT2, BLTP2, BTN2A2, C11orf71, C1orf116, CA12, CACNA1B, CACNA1D, CALD1, CAV1, CAV2, CBLL1, CCDC59, CCHCR1, CCKBR, CCND2, CDC14B,
CDC42BPA, CDC45, CDKN2D, CEP68, CFH, CLDND1, CLEC10A, CLPX, CLU, CMTM6, CNOT1, CNPPD1, COL1A1, COPE, COPS8, COPZ1, CRISP1, CSF2RA, CXCL10, CXCL11, DCLK1, DDB2, DDX31, DENND5B, DHRS12,
DHRS9, DIPK2B, DPM2, DTX2, DYRK2, EDEM3, EGFR, EI24, ENDOU, ENPP1, ENSA, ETF1, ETV2, FAM174C, FBXL12, FOSL2, FOXC2, GCFC2, GGA2, GHR, GNAI3, GOLGA2, GTF3C5, H2BC4, HEMK1,
HEXB, HLA-DRA, HOMER2, HSPA1L, HUS1, IDH3G, IFNGR1, IGFBP1, INKA2, ITCH, ITGA2, ITPR1, JMJD7, KCNK1, KCNMA1, KCNQ1, KCTD7, KIR3DL1, KLHL20, LEPR, LHCGR, LIG3, LIMCH1, LPCAT4, LTBP4,
MAP2K2, MEIS3P1, MIA2, MYNN, NBR1, NCR3, NFIB, NOP14-AS1, NOTCH1, NOX4, NPHS1, NR0B1, NR0B2, NRF1, NTRK2, ODR4, OGFRL1, P4HA2, PAGR1, PDE4A, PNP, PRCP, PRPF18, RAB3GAP2, RAD50,
RASA1, RASL12, SHTN1, SLC17A7, SLC1A4, SORBS3, SPP1, SZRD1, TAF1A, TASL, TBC1D9B, TCF12, TCP10L3, TCP11L1, TEAD3, TLCD3A, TMEM230, UBQLN2, VWA7, WWC2, ZWILCH, ZWINT

Down-regulated or lower (88):
AASDHPPT ABHD4 ACHE ACTR2 ADAM12 AKAP13 ANKHD1 ANKLE2 ARHGAP15 ARID4B ARIH2 ARNT2 ASMT ASPN ATP6V0D1 BAHCC1 BECN1 BEGAIN BRAP BRD4 CAPZB CARMIL1 CASP3 CD7 CD82
CDC14A CDC34 CDC6 CEMP1 CFLAR CISD1 CLIC3 CLTC CNDP2 COPB2 CRHR2 CTNND1 CYP1A1 DMAC2L DNAJC4 DOCK6 EFCAB14 ELAVL1 FAM184A FAM215A FRMPD4 GABRR2 GGA1 GIP GMIP
GNG11 GNPDA1 GORASP2 GPR161 H2BC9 HLA-DRA HRH3 HROB HYOU1 IARS2 IGF2R ITGA5 ITGA6 JADE2 JMJD6 LPGAT1 LSM5 MACF1 MNAT1 MTCL1 NUSAP1 PCM1 PLA2G15 PRR15L PRSS23
PSMB10 PTPRK RFX5 RPN1 SLF2 TCERG1 TFDP1 TOX4 TRAPPC6A TSPAN6 WDR83OS ZNF473 ZNF768
